Gene set: 4-hydroxyphenazone-1915
Species: Homo sapiens
Database: Harmonizome dataset CMAP Signatures of Differentially Expressed Genes for Small Molecules
Set type: small molecule perturbation
Association: gene-small molecule associations by differential expression of gene following small molecule perturbation
Measurement: gene expression by microarray

Increased expression (100):
PPDPF, ACAN, DCAF8, TBXA2R, RGS11, KLF6, SERPINH1, RTEL1, ELF4, TSC2, PDK3, PRKCD, TTI1, SNX4, CIAO1, DXO, MYL9, NAPA, SAA4, MINDY3, EXOSC9, INHBC, KCNAB2, BDNF, SYNGR1,
FIG4, LLGL1, MARCKS, CPE, OMG, P2RX6, IGLL3P, IL12A, NCAPH2, RASL11B, MYL3, TFDP1, CEACAM5, GPR137, TCP11L1, HCFC1, FOXO1, CRY2, FER, GIT2, ASIC1, ACLY, BRD2, SEC23IP, ARVCF,
NRBP1, TTLL4, GATC, SHMT1, EDN1, TNFSF13, TNKS2, STAB1, KIF2A, TARBP1, B4GALT7, CCPG1, APOM, ICAM1, MLH3, ARHGAP32, YLPM1, AAAS, CDC42EP2, CTBS, ZNF710, SLC5A5, ACADS, ELP3, SLC4A7,
LHPP, SMARCD3, MIR9-1HG, NPPA, KLHL18, USE1, CEP350, KRI1, NUDT2, SFI1, TBC1D13, EVA1B, FHOD1, XRCC2, CRYBA2, CALD1, ZBTB25, ZNF451, MCOLN1, GPR3, PRRC2B, SLC7A11, SMC2, ZC3H12A, POLR2B

Decreased expression (100):
PDSS2, DBF4, BDH2, REV3L, DCLRE1B, CAPRIN2, SAP30L, TBX3, MSMO1, CCNP, RPL23AP32, ZMYM3, RIPPLY3, ALG6, ZFAND3, H2AC14, KLHL26, ASB9, COPS7B, MTMR6, ANKRD10, DNM1, DOLPP1, DTWD1, FEM1C,
PLEKHO2, ARHGAP10, EZH2, CBR4, TUBA3C, CD302, FCHSD2, IRF2BP1, CLDN14, TSPAN32, VPS39, RIPK1, EIF3L, YWHAH-AS1, AHR, CROT, FMO4, PADI1, FGF4, RNF220, C3orf52, ASAP1-IT1, ZNF211, ACTR8, RMI1,
APEX2, CXCL6, ANKRD11, PYCR3, WWC2, C6orf47, COCH, PTBP2, TMEM53, LRRC15, SOWAHC, DNAJC15, NUBPL, SCML1, SFT2D2, C10orf88, CS, KIF18A, CHRNB2, GNAI1, RBMS3, NETO2, ANKRA2, EGLN1, SLC30A1,
HSPE1, LTN1, ZNF273, ZNF189, FPGS, GPR27, RAPGEF6, PSAT1, MST1R, SHPK, SERPINE2, UBA5, UBIAD1, CHML, RAB17, UGDH, SELP, ERCC5, GPRC5C, LMBR1L, RGL1, FIP1L1, FAT1, DNAJA3, ACOX2
